Organism: Mus musculus
Source: Enrichr library RNAseq Automatic GEO Signatures Mouse
Set type: genes differentially expressed between conditions of a GEO RNA-seq study

Up-regulated or higher (250):
Abi3bp, Acsl4, Adam8, Adamts5, Adamtsl1, Adamtsl3, Adamtsl4, Akr1c18, Aldh3a1, Angptl2, Angptl7, Anxa8, Apln, Apobec1, Apoe, Aqp1, Arhgap30, Ass1, Bcl2a1b, Bicc1, Bmp4, Bmper, C1qa, C1qb, C1qc,
C1qtnf1, C1s1, C3, C3ar1, C5ar1, Ccbe1, Ccdc80, Ccl2, Ccl20, Ccl4, Ccl7, Ccl9, Ccn5, Cd300c2, Cd53, Cd68, Cd84, Cdh17, Cebpd, Cemip, Cfh, Clec4d, Clec4n, Clic5, Clmp,
Coch, Col10a1, Col3a1, Colec12, Cp, Cpxm2, Crabp2, Csf1r, Csf2rb, Csgalnact1, Ctsb, Ctss, Ctxnd1, Cxcl1, Cxcl14, Cxcl5, Ahrr, Cyp1b1, Cyp26b1, Dcn, Dhrs3, Dkk2, Dock2, Dpy19l1, Ecm1,
Efemp1, Egfl6, Elfn1, Emilin2, Fam43a, Fas, Fbln1, Fbn1, Fcgr2b, Fcgr3, Fcrl2, Fdft1, Fst, Galnt6, Gas1, Gja1, Glrx, Gm10259, Gm15280, GM15662, Gpc1, Gpnmb, Grem1, Grin3a, Grip2,
Gvin2, Gzme, H2-D1, Hcls1, Heg1, Hif1a, Hmgcs1, Hoxd13, Icam1, Ifitm3, Igdcc4, Igfbp3, Igfbp4, Il13ra1, Il1r1, Il1rl1, Il4ra, Il6, Il6st, Inhbb, Inpp5d, Itgb2, Itm2a, Kank4, Kcnj2,
Kif26b, Lama5, Laptm5, Lars2, Lgals3bp, Lgr6, Lhx9, Lilrb4a, Lipg, Lrrc32, Lum, Ly6a, Lyz2, Map2, Masp1, Mcpt1, Mcpt8, Medag, Mfap5, Mgp, Mmp12, Mme, Mmp13, Mmp19, Mmp3, Mpeg1,
Mrc1, Ms4a6c, Ms4a6d, Ms4a7, Msln, Msr1, Myo1f, Naaa, Ncf1, Nckap1l, Ndnf, Nek6, Nfkbiz, Npr3, Nrn1, Ntn1, Ogn, Olfml3, Osmr, Pam, Pcdhac2, Pdpn, Penk, Pf4, Pik3ap1,
Pirb, Plek, Plxnc1, Ppbp, Prelp, Prg4, Pros1, Ptk2b, Ptprc, Ptx3, Rassf2, RP24-560O24.2, Rspo2, Rspo3, Sash3, Scara3, Cd36, Scd2, Selenop, Sema3c, Sema3d, Sema3f, Serpina3g, Serpina3h, Serpina3i,
Serpina3n, Serpine2, Sfrp1, Spp1, Sirpa, Slc15a3, Slc16a2, Gda, Slc7a2, Slc7a8, Slit2, Slit3, Slitrk6, Slpi, Smoc2, Sned1, Sod3, Spon2, Stab1, Stat5a, Svep1, Synpo, Tbx4, Tgfbi, Tgfbr3,
Thbs2, Thsd1, Timp3, Tlr13, Tlr8, Tmem176b, Tmem45a, Tnfrsf1b, Tnfsf15, Tnn, Lcp1, Trem2, Trib2, Tshz2, Tspan11, Tyrobp, U90926, Ugt1a7c, Upk1b, Vav1, Vcan, Vdr, Vegfd, Zcchc24

Down-regulated or lower (250):
Lmo7, Mex3b, Fhl1, Plaur, Wdr44, C9orf72, Srxn1, Egr1, Arhgap10, Fosb, Dlc1, Slc7a5, F2rl1, Zfand5, Dmd, Anxa11, Mdm2, Zfand2a, Sv2c, Nppb, Actg2, Igfbp5, Abca5, Cited2, Ccn1,
Tgif1, Ifi30, Ptchd4, Nabp1, Tmcc3, Gucy1a2, Hes1, Met, Tnfaip3, Htr2a, Itgb3, Chrnb1, Hspb1, Bhlhe40, Dusp6, Loxl2, Ppp1r15a, Htr1b, RP23-220F20.2, Nr4a1, Rnf128, Asns, Sphk1, Slc3a2, Nipal1,
Zfp462, Dusp4, Mindy3, Slc2a1, Col4a3, Smad7, Sema7a, Rasgrp3, Ifi27l2b, Gja3, Cttnbp2nl, Kctd11, Taf7, Tom1l1, Atf4, Nectin3, Tfrc, S1pr1, Disp1, Trim16, Lrp2, Ghr, Bicd1, Jag1, Ndrg1,
Plxna2, Slc20a1, Slc7a1, Siglecg, Rnf19b, Skil, Esd, Tbc1d1, Hbegf, Hoxc6, C1qtnf3, Cd44, Lrrc8c, Lingo2, Pfkfb3, Adamts9, Ptgs2, Soat1, Sgms2, Csrnp1, Katnbl1, Epha4, Nt5dc3, Galnt17, Trib3,
Plk3, Zfp568, Cyb5r1, Klf13, Fam110c, Hoxb9, Tdrkh, Oser1, Rasl11b, Sema3a, Nrp1, Sox4, Vegfa, Etv6, Ccn2, Tceal9, Lims2, Plp1, Phlpp1, Limch1, Havcr2, Adgre5, Fndc1, Pkp1, Akap12,
Klhl21, Serpine1, Llgl2, Foxs1, Spire1, Gm15899, C1ql3, Wsb1, Hmox1, Rps6ka2, Gm38317, Cspg4, Gm14822, Gpr149, Tnnt2, Arhgap42, Gfod1, Ptprb, Gas7, Wwc2, Fermt2, Arhgap31, Lratd2, Egln3, Nr4a3,
B3gnt5, Mylk2, Ero1a, Pcdh18, Fgd3, Stk40, Xirp2, Cnppd1, Snx30, Tes, Txnrd1, Gcnt4, Acta2, Eya1, Abl2, Tpd52, Hspa1b, Gm5884, Tmem171, Cblb, Gadd45a, Raet1e, Flt1, Il11, Cltb,
Pvr, Inpp5a, Lgals9, Ets1, Ankrd1, Eaf1, Pwwp3b, Plcl1, Bmal1, Slc1a6, Psat1, Ubc, Kcnf1, Gabrb1, Epha3, Hspa1a, Atf5, Gclm, Ncam1, Lce1h, Myh11, Ifrd1, Dusp5, Ptp4a1, Ptprz1,
Gclc, Aldh1l2, A730049H05Rik, Spry2, Hnrnpa1, Mcam, Dbndd2, Nedd4l, Ngf, Sqstm1, Stk4, Kdr, Sprr2k, Nes, Kcnab1, Mtus1, Tnik, Ppp1r13l, Tmem200a, Cnnm4, Slc25a25, Mmd, Dusp1, Chml, Gng11,
Ngfr, Slc7a11, Kcnb2, Robo2, Gdpd1, Zdhhc2, Postn, Psmd11, Foxf1, Fosl1, Bach1, Ctla2a, Dot1l, Brinp1, Ica1l, Tfpi2, Mtmr10, Adra2a, Mllt11, Tmcc1, Abcc1, Raet1d, Rab3ip, Nars1, Acta1

Gene list: Fubp1 Fubp2 Enforce Setpoints GSE143800 1
Study: GSE143800
